Organism: Rattus norvegicus
Source: Enrichr library DrugMatrix
Set type: genes differentially expressed in rat or human cells and tissues after a compound
Resource: https://ntp.niehs.nih.gov/drugmatrix/

Up-regulated or higher (272):
Ubl3, Slc40a1, Secisbp2l, Ppp2ca, Lgals8, Nme1, Pgk1, Kmt5c, Rhoa, Hspa8, Acox1, Rpl12, Gclc, Oser1, Bag3, Rsad2, Yae1, Vdac3, Map2k1, Ttc1, Chmp5, Psme3, Ybx1, Rnh1, Pgrmc1,
Mag, Pon1, Ran, Odc1, Ccng1, Erlin1, Rfk, Sars1, Pdk1, Cisd1, Atp6v1a, Rpl35a, Shmt2, Adh1c, Pnp, Rps3a, Prkci, Tbca, Apoa2, Vegfa, Tollip, Nit1, Itgb1, Rpp14, Abcb11,
Gsr, Rps7-ps20, Stk38, Dnajc3, Serp1, Xpo1, Fam107b, Ppm1b, Slc27a2, Cd14, Etf1, Pacc1, Slpi, Adi1, Btg2, Timm8a1, Pcbp1, Atp6v0b, Casp7, Brd2, Serpina3c, Uap1l1, Atp6v1c1, Gbe1, Comtd1,
Lypla2, Arf5, Arl6ip5, Mrpl53, Hmox1, Ldhal1, Prelid1, Tardbp, Selenop, Ifrd1, Cd63, Tmed2, Bzw1, Plin3, Pttg1ip, Trir, Hrg, Abhd17c, Ppp2cb, Cyp1a2, Abhd2, Zfp36l1, Adprs, Mtmr11, Map2k5,
Tsku, Eef1g, Acsl1, Slc16a3, Fam162a, Apoa5, Pmvk, Psme4, Cmpk1, Canx, Phlda3, G0s2, Serpina3m, Lcn2, Bri3, Lsm14a, Tubb4b, Hnrnpf, Glmp, Apcs, Rab5if, Plekhb2, Rarres2, Retsat, Atf3,
Uso1, Mapk6, C13h1orf115, Arl8b, Rps5, Papola, Pelo, Ugdh, Ostf1, Use1, Macir, Egln3, Aldh16a1, Mrps18b, Akr1c14, Dot1l, Ddx1, Dynll2, Dus1l, Rps11, Slc38a2, Lamp2, Srxn1, Cox17, Clcc1,
Kcna2, Mtpn, Psmd4, Ang, Fth1, Glod5, Tcp1, Sccpdh, Skap2, Cdv3l1, Gdi2, Hmga2, Rpl6, Rps15, Cstb, Hsd17b6, Ufsp2, Clcn1, Fat1, Dnase2b, Gfer, Ap1ar, Eif5, Ppp1r15a, Egln1,
Nr1h3, Srsf11, Tmem147, Dnpep, Pabir1, Adam15, Zwint, Pkp2, Selenof, Lrrc42, Pole4, Sdhb, Ndrg1, Plg, Rnf10, Serpina3n, Ssr3, Ube2b, Nek9, Fkbp11, Psma4, Slc22a1, Gpnmb, Gadd45a, Slc3a2,
Cd2ap, Fetub, Eef1b2, F10, Acaa2, Dnajb9, Mrpl43, Anp32a, Cxxc5, Tmem176a, Ddi2, Rexo4, Slc17a5, Grn, Rbm10, Gnai3, Ube2g2, Rufy1, Wbp2, Smim7, Emc3, Osbp, Popdc2, Mterf4, Lamtor1,
Ube2e2, Ibsp, Acadm, Slc35f5, P4ha2, Mgat3, Tnfrsf12a, Ppm1a, Acads, Mrpl9, Hspb8, Ube2z, Tpp1, Fbxo6, Eif2s1, Atp6ap2, Ints13, Rps6, Ctsd, Zfp598, Mrpl28, Vtn, Anapc11, Smim14, Abcc2,
Gsta2, Atp5mc1, Gc, Xylb, Comt, Sdc2, Ccdc47, Cyp3a23-3a1, Agt, Pigr, Gstp1, Araf, Dohh, Ube2j2, Srsf5, Nop53, Clta, Creg1, Smad5, Vdac2, Abi1, Lurap1l

Down-regulated or lower (328):
Gnb1, Cdc42, Tmem223, Gstm1, Gsta3, Anxa1, Tgm2, Sms, Mtarc2, Babam2, Cyb5a, Rheb, Sdcbp, Rpl32, Epcam, Rhoc, Man2c1, Tln1, Fbxw5, Atp5mc3, Isyna1, Cyp51, Tpt1, Inpp5f, Pgam1, Xpo7,
Cpb2, Apoe, Lsm5, Rab11fip5, Aifm1, Lbp, Mpc1, Copz1, Rbm8a, Ugt2b15, Nedd4, Ddx42, Dynll1, Pts, C5h1orf174, Mgst1, Polr2g, Dsp, Pdpk1, Lgals3, Sh3bgr, Dync1li2, Agrn, Lsr, Tmem128,
Chd7, Ctsl, Serpinb9, Zfand6, Mrpl17, Calm2, Dync1i2, Rbp1, Snn, Nipsnap1, Cox7b, Psmb3, Tagln2, Plcg1, RGD1561117, Cavin3, Cfl1, Diaph1, Fam98a, Psmc1, Grhpr, Ccn2, Pdlim1, Hsbp1, Selenbp1,
Actl6a, Rps17, Hp, Pnrc1, Stmn1, Fez2, Tm4sf4, Gspt1, C1h11orf58, Fbxl5, Vps29, Rnpep, Mbd3, Btf3, Rab11a, Anxa5, Trak2, Fhl2, Prps1, Snrnp27, Hmgn3, Sod1, Psme1, Maob, Npm1,
Pawr, Gusb, Itpa, Carhsp1, Tspan3, Stx4, Ndufb8, Mfge8, Ube2l6, Avpr1a, Nherf1, Ca3, Slc25a3, Rbpms2, Stip1, Dab2ip, Rack1, Urah, Rmi1, Reep6, Akr7a3, Alg5, Gamt, Tagln, Acsl4,
Coa5, Rrp7a, Tmem222, LOC685548, Cycs, Slc6a18, A2m, Rpl23, Urod, Rps19, Plaat3, Tmod3, Hmgn1, Nrep, Acta1, Cr1l, Selenow, Nlgn2, Vmp1, Nme2, Armc10, Scp2, Tars1, Ctsf, Cp,
Cav1, Echdc2, Cdh1, RGD1564906, Mmp14, Phb2, Sft2d2, Ndufa5, Timm13, Ephx2, Smarcc1, Sdhd, Rpl29, Fam216a, Dstn, Pmpca, Nfe2l2, Glb1, Pdlim5, Ndufb5, Ptrh2, Psmg1, Sptbn1, Psmd2, Eif4e2,
Plbd2, Ccl2, Rexo2, Atp5po, Ldha, Adtrp, Wdr83os, Serpina10, Plat, Mgmt, Stt3b, Ehd1, Col4a5, Arhgef7, Azgp1, Palm2akap2, Snx3, Pdia3, Mrps12, Plpp2, Spp2, Mrps33, Cfi, RGD1561181, Commd8,
Slc2a9, Ca2, Guk1, Sox4, Calm3, Pon2, Akt1, Apoa1, Tsc22d1, Itm2c, Sod2, Nipsnap3a, Cyp2c22, Sub1, Cox7a2l, Ccdc28a, Tjp2, Dnajc15, Rpl39, Hspe1, Sparc, Hprt1, Atp5mc2, Dcakd, Id3,
Prdx1, Myh9, Myadm, Man2a1, Psmc2, Trappc1, Slc38a4, Pgap2, Ola1, Bex3, Aldh3a2, Nedd8, Cdh17, Erp29, Cdipt, UGT1A6, Ankrd13c, Bcap31, Alcam, Tes, Net1, Snw1, Txndc12, Ubr7, Gchfr,
Acot13, Sorbs2, Tmed9, RGD1309362, Rps20, Ece1, Ilk, Skic8, LOC120101643, Prkd3, Pgap6, Tmpo, Cops9, Marcksl1, Tubb5, Cd276, S100a16, Snrpel1, Tceal9, Nnt, Nudt21, Resf1, Nme3, Ube2r2, Dis3l,
Alad, Ttyh3, Prdx2, Prph, Tjp1, Cox19, Tomm20, Ndufa3, Col4a1, C1qbp, Orm1, Hspa5, Ints14, LOC100910973, Rnls, Uqcrc2, Nr0b2, Bsg, Wdr1, Slc25a4, Tst, Naxe, Hnrnpm, Iftap, Rnf128,
Mpst, Upb1, Poglut1, Il15, Ebpl, Srm, Brox, Cyp2e1, Ssr2, Rbbp7, Tle5, Rraga, Fcf1, Ckap5, Glul, Psmb9, Ppif, Rnase4, Flna, Pfdn2, Macroh2a1, Atp5f1d, Apoc1, Alb, Mrps30,
Nap1l4, Pecr

Set: Amineptine-1667 uM in DMSO-Rat-Primary rat hepatocytes-1d
